# BRD-K57353465_N-benzyl-2-(indolin-1-yl)quinazolin-4-amine KUC106468N_MCF7_24.0_h_10.0_um

Organism: Homo sapiens
Source: Harmonizome dataset LINCS L1000 CMAP Signatures of Differentially Expressed Genes for Small Molecules
Set type: small molecule perturbation
Association: gene-small molecule associations by differential expression of gene following small molecule perturbation
Measurement: gene expression by L1000 assay

Increased expression (80):
- 1060P11.3
- ASPN (asporin)
- FAM117A (family with sequence similarity 117 member A)
- ANPEP (alanyl aminopeptidase, membrane)
- PODXL (podocalyxin like)
- APOA2 (apolipoprotein A2)
- COL18A1 (collagen type XVIII alpha 1 chain)
- PROM1 (prominin 1)
- RAB25 (RAB25, member RAS oncogene family)
- TGFA (transforming growth factor alpha)
- COL15A1 (collagen type XV alpha 1 chain)
- SPATS2L (spermatogenesis associated serine rich 2 like)
- DDX3Y (DEAD-box helicase 3 Y-linked)
- CLEC11A (C-type lectin domain containing 11A)
- LOC100505650
- CDK2AP1 (cyclin dependent kinase 2 associated protein 1)
- TIPARP (TCDD inducible poly(ADP-ribose) polymerase)
- MUC16 (mucin 16, cell surface associated)
- UBE2A (ubiquitin conjugating enzyme E2 A)
- COL1A1 (collagen type I alpha 1 chain)
- LMNA (lamin A/C)
- THY1 (Thy-1 cell surface antigen)
- SLC16A1 (solute carrier family 16 member 1)
- NFE2 (nuclear factor, erythroid 2)
- KLK10 (kallikrein related peptidase 10)
- NOTCH1 (notch receptor 1)
- APOB (apolipoprotein B)
- COL6A2 (collagen type VI alpha 2 chain)
- PRSS2 (serine protease 2)
- SCGB1D2 (secretoglobin family 1D member 2)
- SCGB2A1 (secretoglobin family 2A member 1)
- SFRP1 (secreted frizzled related protein 1)
- RAMP1 (receptor activity modifying protein 1)
- UGT2B28 (UDP glucuronosyltransferase family 2 member B28)
- HBE1 (hemoglobin subunit epsilon 1)
- PDIA3 (protein disulfide isomerase family A member 3)
- SERPINA1 (serpin family A member 1)
- S100P (S100 calcium binding protein P)
- SLC5A6 (solute carrier family 5 member 6)
- HSPG2 (heparan sulfate proteoglycan 2)
- MEIS1 (Meis homeobox 1)
- VCAN (versican)
- TCN1 (transcobalamin 1)
- ENPEP (glutamyl aminopeptidase)
- KDM5D (lysine demethylase 5D)
- HHEX (hematopoietically expressed homeobox)
- LTF (lactotransferrin)
- PTGS1 (prostaglandin-endoperoxide synthase 1)
- MMP11 (matrix metallopeptidase 11)
- TLK2 (tousled like kinase 2)
- SPON2 (spondin 2)
- BGN (biglycan)
- CRISP3 (cysteine rich secretory protein 3)
- DLK1 (delta like non-canonical Notch ligand 1)
- PRG2 (proteoglycan 2, pro eosinophil major basic protein)
- SALL1 (spalt like transcription factor 1)
- BEX1 (brain expressed X-linked 1)
- MS4A3 (membrane spanning 4-domains A3)
- RGCC (regulator of cell cycle)
- CALR (calreticulin)
- COL6A1 (collagen type VI alpha 1 chain)
- AKAP13 (A-kinase anchoring protein 13)
- HIP1R (huntingtin interacting protein 1 related)
- LOC100286895 (cell division cycle 27 homolog pseudogene)
- MYB (MYB proto-oncogene, transcription factor)
- STC1 (stanniocalcin 1)
- TUBB2A (tubulin beta 2A class IIa)
- PDZK1IP1 (PDZK1 interacting protein 1)
- PDZK1 (PDZ domain containing 1)
- MSX1 (msh homeobox 1)
- TRIB2 (tribbles pseudokinase 2)
- SERPINB2 (serpin family B member 2)
- HP (haptoglobin)
- CD99 (CD99 molecule (Xg blood group))
- TMEM158 (transmembrane protein 158)
- RPS4Y1 (ribosomal protein S4 Y-linked 1)
- PLK2 (polo like kinase 2)
- H2BC8 (H2B clustered histone 8)
- NOTCH3 (notch receptor 3)
- KRT23 (keratin 23)

Decreased expression (117):
ACSL3, AGR2, AMIGO2, ANOS1, APPBP2, ARL1, ARMCX1, ATF1, C1QA, C6orf62, CANT1, CAV2, CCL19, CCN3, CD44, CD52, CDK4, CFD, CFH, CHMP4A, CLU, CPB1, CREBL2, CRYAB, CTH,
CTSS, CTTN, CXCL12, CXCL13, CXCL9, CYBB, DCN, DCPH1, DLD, DNAJB1, EIF2S3, EIF5A, ERLIN2, FGFR1, FHL1, FOLR1, G0S2, GBP1, GET1, GGH, GGT1, GMNN, GNG11, GPRC5A, GPRC5B,
GTPBP8, HDGFL3, IGFBP7, IGKC, IGL, INSIG1, KIF14, KLK2, KRT14, LGALS3, LRRN3, LUM, LYPLA1, MET, MPZL1, MT1E, MT1X, MYO5C, NDNF, NEBL, NEDD9, NEFH, NFIB, NMU, NRIP1,
PAPSS2, PDHX, PEG10, PLA2G2A, POLR2I, POLR2K, PRKAR1A, PRPF4, PTGDS, PTP4A2, REEP5, S100A13, SCNN1A, SEMA3C, SGCE, SIK1, SLC16A7, SLC25A4, SLC38A1, SOX9, SPATA20, SPTBN1, SRSF11, ST6GALNAC2, SULT1C2,
TBC1D9, TFPI2, TMEM50B, TOP2A, TOX3, TPD52, TSFM, TSNAX, TSPAN13, TSPAN31, TUBA4A, TXNDC9, UFM1, USP1, USP22, XPO7, ZFAND1
